Organism: Rattus norvegicus
Source: Enrichr library DrugMatrix
Set type: genes differentially expressed in rat or human cells and tissues after a compound
Resource: https://ntp.niehs.nih.gov/drugmatrix/

Up-regulated or higher (270):
Abcb6, Abcf2, Abtb1, Acaa2, Acadl, Acadm, Acadvl, Acsl3, Acsl4, Ada, Auh, Akr1a1, Akr7a3, Alb, Ankrd9, Anpep, Apoa1, Arrdc2, Asb8, Atg101, Atp1a3, Atp1b1, Atp6v1c1, Babam2, Bcap31,
Bckdk, Bola1, Btf3, C1qbp, C20h6orf136, Cd1d1, Cdadc1, Cdh17, Cdk11bl1, Cdkn1a, Cebpd, Chac1, Chchd3, Churc1, Cisd1, Cmss1, Commd8, Comtd1, Cops4, Cox19, Cox7a2l, Cox7b, Cs, Csde1, Ctdsp1,
Cul3, Cyb5a, Cyp2c6, Dab2ip, Dcxr, Ddx1, Decr1, Depp1, Dgat2, Dhrs11, Diaph1, Dnaja2, Ece1, Echs1, Egln1, Eif2s1, Eif4e, Eif4ebp1, Eif5, Eif5b-ps1, Emc2, Emc3, Enc1, Epb41l5, Epcam,
Etf1, Exosc5, Fabp1, Fabp2, Fahd2a, Fhl1, Fn3k, Fth1, Gabarap, Gadd45a, Gars1, Gc, Gda, Glul, Gnpat, Golga4, Gpcpd1, Gpx3, Gstp1, H1f0, Hadh, Hadhb, Hcfc1r1, Hddc3, Hectd1,
Hspe1, Ipo7, Irf7, Isca1, Ivd, Kank1, Kdelr1, Kgd4, Klc2, Klf4, Klf9, Lamtor1, Lamtor2, LOC120101643, Lzts2, Maf, Maf1, Mat2b, Mcee, Mdh2, Med25, Mgst1, Mims1, Mknk1, Mrpl16,
Mrpl28, Mrpl9, Mrps12, Mrps23, Mrps24, Mrps33, Msrb1, Mss51, Mtx2, Mustn1, Ndufa5, Ndufaf8, Ndufb10, Ndufs7, Nedd4, Cbfb, Ngdn, Nit2, Nnat, Nob1, Nol3, Nomo1, Nploc4, Npm1, Nsun2,
Nudt7, Oas1k, Orai1, Oxa1l, Pacc1, Park7, Pcbp1, Pck1, Pdk4, Pdlim3, Per1, Pgm1, Pgp, Phb2, Phlda3, Pkig, Plac8, Plekhf1, Plpbp, Pmpca, Pnpla2, Ppp1cb, Ppp1r3c, Prap1, Prkar2a,
Psma5, Psmb3, Psmb7, Psmc2, Psmd2, Psme4, Ptp4a3, R3hdm1, Rab11a, Rab24, Rab29, Rbm18, Rere, Retsat, Rheb, Rmnd5a, Rnf10, Rpl10, Rpl12, Rpl23, Rpl39, Rpl6, Rpp14, Rps15, Rps19,
Rps20, Rps6, Rybp, S100g, Samm50, Sar1b, Scnm1, Sdhb, Selenof, Sephs2, Sert1, Sertad1, Sesn1, Slc12a2, Slc25a25, Slc48a1, Slc4a1ap, Sln, Slpi, Sncg, Snx3, Sod2, Sorbs1, Sulf2, Tatdn2,
Tbca, Tcea3, Tcp1, Tfam, Tff3, Tfrc, Tgoln2, Thap3, Timm13, Timp4, Tmem126a, Tmem134, Tmem147, Tmem256, Tmem38b, Tmem41a, Tmem50b, Tob2, Tomm22, Tor1aip1, Trak2, Trappc1, Tspan8, Ttc1, Txn1,
Txnip, Ube2b, Ube2j2, Ube2r2, Ubl3, Uckl1, Ucp3, Use1, Vamp5, Vangl1, Vdac2, Vezf1, Vps36, Wbp1l, Ybx3, Ypel3, Zfand6, Zfp330, Zfp36, Zfp541

Down-regulated or lower (329):
Rps3a, Bach1, Ndufb5, Dusp2, Stac3, Csrp1, Bzw1, Ndufs6, Sarnp, Nfic, Rtn2, Rab11fip5, Tmod4, Vim, Col14a1, Rps5, Macrod1, Ndufs2, Cnn3, Coq10a, Arf4, Serpinh1, Hspa8, Uqcrh, Gnb1,
Msmo1, Col6a1, Cox18, Tmbim6, Calm3, Pole4, Mfge8, Atp5f1c, Stbd1, Kmt5c, Nexn, Pts, Xirp1, Cycs, Ldhb, Nfib, Qki, Ube2g1, Wdr1, Ola1, Pabir1, Tmod1, Pmp22, Rrad, Chpt1,
Mrpl18, Phospho1, Spop, Pdia3, Tmem38a, Prkar1a, Sptbn1, Trim35, Col6a3, Ltbp4, Arid2, Ccdc80, LOC100125365, Hrc, Acta2, Gpc1, Ndfip1, Apoo, Nptxr, Calm2, Prph, Chordc1, Ca3, Hhatl, Rps11,
Nme2, Rtl8a, Cox5a, Dapk1, Atp5mc1, Klhl41, Actn2, Itgb1, Abra, Abca8a, Acta1, Atp1b3, Dhrs7c, Obscn, Fitm1, Dusp7, Cavin1, Cox8b, Mapk6, Fyttd1, Rpl29, Alpk3, RGD1565157, Tacr1, Clu,
Inhbe, Capn15, Atp5po, Nnt, Sh3bgr, Timm10, Cfl1, Popdc2, Csrp3, Bri3, Pgam1, Col4a1, Vps29, Paics, Cnn1, Rps17, C1h11orf58, Arl6ip5, Tagln2, Tmed2, Hmga2, Rps8, Atp5f1a, Atp5mf, Slc16a3,
Clta, Selenow, Hmgn1, LOC494529, Cd48, Degs1, Dstn, Psma2, Lamb1, Tmed10, Prc1, Slc25a4, Ywhag, Kcna2, Cryab, Tubb5, Dynll1, Tpm1, Slc25a3, Camk2b, Hrg, Lrpprc, Tmem11, Ldha, Cyp51,
Uqcc2, Plec, Dlat, Pank4, Snrpb, Flna, Mrpl45, Pecr, Ndufb8, Igfbp5, Dcn, S100a16, Agl, Cacnb1, Prdx1, Pdlim1, Ptpn11, Mmp2, Myl11, Mob4, Rps10, Thbs4, Gbe1, Popdc1, Tceal9,
Eln, Hspb6, Smad5, Canx, Ddx6, Itgb1bp2, Ankrd10, Suclg1, Apln, Tsc22d4, Sox18, Gadd45gip1, Hacd1, Cox6a2, Hspa5, Tpm4, Ldb3, Trak1, Pcolce, Cacna2d1, Scn1b, Casq1, Tnni2, Cacng1, Trim72,
Sparc, Fam120a, Rarres2, Rraga, Mfap5, Hmgn3, Vdac3, Ckm, Rufy1, Pon2, Fabp4, Emc10, Mrpl17, Cav1, Fh, Stat3, Col5a1, Actn3, Cxcl9, Atp5pb, Spcs3, Hopx, Zfx, Fem1b, Tuba1b,
Glod5, Sh2b2, Abi3bp, Arhgef7, Hnrnpa1, Dusp3, Tubb4b, Nlgn2, Palm2akap2, Smtnl2, Itm2c, Tnfsf12, Myl3, LOC690109, Smpd1, Ampd1, Cdc42, Ppp2cb, Tmem109, Ghdc, Secisbp2l, Sdcbp, Mybph, Snw1, Mpc1,
LOC685548, Lmcd1, Cdh13, Amfr, Fos, Slc2a4, Pfkm, Mrfap1, Mpst, Rbm8a, Lgals1, Adora3, Tmed9, Myadm, Cd74, Cstb, LOC685883, Ndufv2, Myot, Bin1, Tnfrsf12a, Postn, Cpa1, Cd63, Rgs5,
Col1a1, Tpm2, Tmcc2, Nudt3, Mybpc1, Nid2, Psmb4, Anxa5, Mgp, Timm17a, C13h1orf115, Zeb1, Nap1l4, Phkg1, Mgat3, Plekhb2, Gask1b, Tppp3, Rpsa, Klc1, Anxa1, Itga7, Rps7-ps20, Selenop, Mybpc2,
Ybx1, Cxcl12, Tagln, Cav3, Btbd1, Cdkn1c, Rrbp1, Hnrnpm, Marcks, Rpl32, Uqcrc2, Shank3, Mrps35, Vegfa, Mrps30, Ppp3r1, Stmn1, Sparcl1, Atp5mc3, Mrps5, Sub1, Ccng1, Akr1b1, Acot13, Slc38a2,
Eef1g, Mpz, Ibsp, Nrep

Gene set: Beta-Estradiol-150 mg/kg in Corn Oil-Rat-Skeletal muscle-3d
